# MCF7 FULVESTRANT 1ΜM 24H

Organism: Homo sapiens
Source: Enrichr library Sciplex Drug Perturbation Signatures 2025
Set type: genes differentially expressed after treatment with a drug or compound
Resource: https://jaspar.elixir.no/

Up-regulated or higher (498):
RASA2, PIEZO1, TOGARAM1, TRERF1, SENP2, PDSS2, MATN2, RPS6KA5, NELFCD, MECOM, ELK4, DCAF10, UBR4, FBXO22, TMEM150C, EP300, AGK, KLHL28, CGN, PTPRK, XPA, ALDH18A1, HS6ST3, SGMS1, CBFA2T3,
RPLP1, RABIF, TAB2, PALS2, PLEKHF2, ETFA, RPL27A, OTUD7B, BCAS3, PRKG1, DAAM1, GRIK5, BAMBI, SLC2A13, NDUFV2, CAPNS1, RPL4, PTPRN2, ERGIC1, ARFGEF3, USP24, CDC42BPB, TMOD3, ADARB1, EPB41L4A,
KRT81, CDPF1, UBE2D3, RB1CC1, BATF, RANBP10, APP, FRAS1, SOX4, SIDT1, ERBB4, CRABP2, CERS2, CNNM3, HDGF, CRYBG1, RPS6KC1, KRABD5, KIAA1217, PSME4, IQANK1, SCAP, ITGB6, MFSD8, ATP8B2,
ARMH3, SCAMP1, MAST4, CAB39, FGF13, PPP3CA, LATS2, BAZ2A, EIF2AK4, SLC9A7, MROH1, ZMYM5, ST8SIA4, NGLY1, PDZRN3, DDX3X, MMP12, CLDN4, PISD, CENPB, FEZ2, NAA40, SLC39A7, ACSL3, CCSER1,
GPRC5C, MAPK6, MPG, SPTLC2, RBM47, CAMK1D, PTBP3, GAA, FNDC3A, CDK19, PXDN, HECTD1, ESYT2, NRBP1, CALML5, DNAJC22, SRSF3, CCDC125, SINHCAF, SUCLG2, PABPC1, GRAMD1A, AP3B1, SAP30BP, PTPN18,
MYO1B, TRIM4, RPL7A, ZCCHC14, PPP1R15B, ARHGEF9, AKAP9, PRKCD, YIPF4, LRBA, SLC33A1, SCD5, STX5, NUDT19, MCM9, PLPP2, MYCBP2, TANC2, RGS17, KDM6A, MTMR4, DLGAP3, ACYP2, CYRIB, ELOVL7,
EYA2, AP2M1, H2BC5, MIDEAS, CINP, AEBP2, NPNT, PPP3CC, PAWR, LRP1B, ANKMY1, DCP2, TNS3, ZMIZ1, N4BP3, PRUNE1, PTPRF, ZKSCAN1, COPZ1, ADIPOR2, ZNF609, NSUN2, PPM1G, CDC42BPA, EGLN1,
SSBP3, ABLIM1, TCF7L1, HILPDA, RNF139, TBC1D9, RAB3D, GHR, HERC1, UBE2H, KDM5B, CA4, COX7C, FAM177A1, PRKCH, NCOA7, PPP1R37, KMT5B, PREX1, CHD8, TGFB2, CORO1B, YAF2, RAD21, LAPTM4B,
APBB2, WWC2, SYDE2, PFKFB3, CLSTN1, MID2, ZDHHC7, PLCB1, PLXNA4, ILRUN, LCOR, SLC44A2, ACAA2, FBXW11, AGO4, YARS1, RGS6, CKAP4, SACK1B, TMEM117, SPATA13, ABHD12, FBP1, RPL7, HADHA,
TCFL5, SETD1B, RMND5B, SHISA9, TMTC2, SDCCAG8, TTC3, ERH, CLDN3, PBX1, DRAM1, DLC1, NIBAN2, PSMB1, LDOC1, MYO6, NEBL, ARHGAP12, GINS1, SULT2B1, PDE7A, CD2BP2, RNASE12, WDR37, VPS13B,
P4HA1, METRNL, MAPK9, WWC3, CSNK1D, RBM6, UBXN2B, SLC25A25, ATP6V0A1, NBEA, PTPN12, SCFD2, CARM1, BCL2L1, CNNM4, BRWD1, ABCF1, BICDL2, MKI67, SH3BP4, PTMS, FAR1, PHACTR2, PWWP2B, MCC,
CREB3L2, ELF3, CCDC146, UBA52, ZNF106, APLP2, CTNND2, FNBP1, SASH1, MED14, TM9SF3, DIAPH2, MMP16, WWOX, BMPR2, PPM1A, ANKRD50, SEMA4B, CD24, APOD, PKN1, PCSK6, BAZ2B, GLTP, PARD3B,
ZFP36L1, GLI3, SLC12A2, PROC, ZNF710, SMAD6, NECAB1, BRAF, AUTS2, LSM14A, BCAS4, MYO9A, SMAD3, ENO1, TP53INP1, ERC2, DNASE1, NEK1, EIF3I, MUC1, VAC14, PCLO, TAF2, ATOSA, TGIF1,
GALNT1, CHFR, CNKSR3, ATRX, ARHGAP32, KAT7, DHCR24, ZFHX3, MLLT3, CBX1, PTPN2, R3HCC1L, DCAF7, LRP10, MBTD1, GALNT10, TBCK, HIPK1, SPPL3, DYRK1A, ATP6V0D1, ESRP1, SCRN1, TRIM37, DOCK1,
KSR2, KCNJ3, FBXO28, CACNA1C, SPDEF, ZNF217, NDUFAF6, NUDT3, TXNIP, HOOK2, LDLRAD4, IGDCC3, WWP1, RPL38, RACK1, STK24, LARS1, MAVS, NPAS3, HDGFL3, KYNU, SOS2, PNPLA2, CEP192, TNRC18,
MIA2, BAG3, S100A11, NQO1, EHMT1, LHFPL2, SERPINB6, NUP37, ITPR2, SYTL2, NR2C2, VPS9D1, ABCC5, FAM174B, EAPP, MDM2, PPP4R1, KIAA0513, RBL2, FBXL18, TRAM2, TLK1, GPD2, GSR, NPRL3,
TTC6, RBM5, STK38, PCDH7, KIF16B, UFL1, SNX14, CTSA, CTSL, ASAP1, CPLANE1, NPAT, INO80D, ZMYND8, RPL31, ERBB3, BAZ1A, ATP5MK, ADCY5, REPS2, ERMP1, UBA5, LRP11, ARHGAP35, CTBP2,
SEMA5A, DAZAP1, SUMO1, BLTP1, IGFBP5, ATP9A, SKIL, CTNNA3, TRIM24, SYMPK, IRF2BPL, RPL9, EIF3H, SYNJ2BP, PRDM2, ADGRV1, FOXO1, MEGF9, CACUL1, RXRA, NEDD4, QKI, NCOA3, ATOX1, PLEKHA5,
SON, TRIP11, SIL1, ETV6, BID, CAMK2D, RPL22, MGAT4A, CDC42SE1, TULP3, PRR14L, SMG7, UGDH, SH3BGRL, PTPN13, AFAP1, CHST15, PACS1, PTPN3, MAZ, PPP6C, SLC11A2, CSDE1, CDK8, DNPEP,
CDK6, COBLL1, NEDD9, CSPP1, NAV1, RMDN1, POTEF, ESR1, FOXA1, SEC13, TMEM87B, RPL35, NCOA2, UHRF2, TRAFD1, CCNI, CREM, CEP15, SREK1, DNAJC15, GPR107, NOTCH2, IVD

Down-regulated or lower (500):
ABHD2, ABL1, ACBD6, ACER3, ACTN1, ADCY1, AFF4, AGO3, AGR2, AHI1, AK1, AMZ1, ANAPC5, ANKRD17, ANKRD28, APPBP2, APRT, AREG, ARID2, ARID4A, ASF1B, ASH1L, ASPM, ASXL2, ATAD2,
ATG7, ATP2A2, ATP2B4, ATP5F1E, ATP6V0E1, ATP8B1, ATRNL1, ATXN7L1, AVL9, BASP1, BCL2, BICDL1, BIRC6, BLVRB, BPTF, BRCA2, BRI3BP, BRIP1, BSG, CADM1, CALCR, CALR, CALU, CAMSAP2, CAMTA1,
CANX, CAPN8, CAPZB, CASP8AP2, CBFA2T2, CBX5, CCND1, CCNY, CD2AP, CDC27, CDT1, CELSR2, CENPP, CEP128, CERS6, CKAP5, CLASP2, CLOCK, CLSTN2, CLTC, CNOT1, COL4A5, COPE, COX6C, CPSF6,
CSE1L, CST3, CSTPP1, CTSD, CUX1, CYB5B, DDHD1, DDX46, DDX6, DENND4A, DHDDS, DHTKD1, DIAPH1, DNAH14, DNAJC1, DNMBP, DSCAM, DSPP, DUSP16, DYNC1H1, DYNC2I2, EEF2, EIF2S1, EIF3A, EIF4G3,
ELOVL2, ELP2, EML4, EMP2, ENOSF1, EPHA4, EPS15L1, ERBIN, EVI5, EVL, EZH2, FAM168A, FAM222B, FANCM, FBXO11, FBXO34, FBXW7, FCHSD2, FGD4, FLNA, FLNB, FMN1, FNDC3B, FOXK2, FOXO3,
FOXP1, FREM2, FRYL, FUBP3, FXYD3, FZR1, GAB2, GAPDH, GATA3, GATAD2A, GFPT1, GFRA1, GLCCI1, GMPS, GNB2, GNGT1, GOLGA4, GPATCH8, GPBP1, GPHN, GREB1, GRHL2, GSE1, GTF3C2, H1-10,
H2AZ2, H3-3B, HAT1, HEATR1, HEATR6, HECW2, HELLS, HID1, HIF1A, HIP1, HIVEP3, HM13, HMCN1, HMGB1, HNRNPA1, HNRNPAB, HNRNPK, HNRNPR, HNRNPU, HS3ST3A1, HSP90AA1, HSPB1, IFI27, IFI6, IGF1R,
IGSF1, IMMP2L, INPP4B, IQGAP1, IRS1, ITGB4, ITGB5, ITPA, ITPRID2, JAK2, JARID2, JPT1, JUP, KANSL1, KDM5A, KIF14, KIF1B, KMT2C, KRCC1, KRT19, KRT8, LARGE1, LARP1, LDLR, LLGL2,
LMBR1, LOC112694756, LONRF2, LPP, LRCH3, LRIG1, LRPPRC, LYPD6, MACF1, MACROD2, MACROH2A1, MALRD1, MAP3K20, MAP4, MAP7, MAPKAP1, MARCHF6, MARK3, MB21D2, MBD5, MBNL1, MBOAT7, MBTPS1, MCM4, MCM7,
MECP2, MED13, MED13L, METTL16, METTL2A, MRTFB, MSI2, MTDH, MTHFD1, MUC16, MYBL1, MYO5C, MYOF, MZT2A, NAALADL2, NAV2, NCAPD2, NCKAP1, NCKAP5, NCOA6, NCOR1, NEDD8, NEO1, NF1, NFE2L2,
NOS1AP, NRCAM, NRG3, NRIP1, NRP1, NSD2, NSD3, NT5C2, NT5C3A, NTN1, NUCKS1, NUP210, NXNL2, OGA, OXR1, P4HB, PACS2, PARD3, PARD6B, PBX3, PCBP2, PCED1B, PDCD4, PDE8A, PDIA6,
PDLIM5, PDS5B, PFKP, PFN1, PGR, PHLDA3, PIK3R1, PITPNC1, PKM, PKP4, PLD3, PLEC, PLOD2, POLK, POLR1A, POLR2A, POU2F1, PPA2, PPDPF, PPIB, PPM1D, PPP1R13B, PPP2R2A, PPP2R5C, PRKAG2,
PRKCA, PRKCE, PRKCSH, PRKDC, PRLR, PRPF6, PRR11, PRRC2B, PRRC2C, PRSS23, PSMC5, PTGES2, PTGES3, PTPN1, PTPN21, PTPRG, PTTG1IP, PUM1, PUM2, PUS7, R3HDM1, RAB10, RAB22A, RAB31, RABEP1,
RABGAP1L, RAD51B, RAD9A, RAI1, RALGPS2, RANBP17, RASAL2, RASGRP1, RASSF8, RBFOX2, RBL1, RBM14-RBM4, RBM25, RBM39, RBMX, RC3H1, REV3L, RFX7, RHOBTB3, RMND1, RNF115, RNF13, RNF168, RNF24, RPL15,
RPL28, RPL29, RPL3, RPL32, RPL37, RPL37A, RPLP0, RPRD1A, RPRD2, RPS14, RPS15, RPS16, RPS2, RPS21, RPS25, RPS29, RPS3, RPS5, RPS7, RPS8, RPS9, RTN3, RTN4, RUNX1, S100A10,
SCAF8, SCAI, SCAPER, SCUBE2, SDK1, SEMA3C, SENP5, SERINC3, SFXN2, SGCG, SH3D19, SIAH2, SIK3, SIPA1L1, SKA2, SLC1A5, SLC24A3, SLC25A2, SLC25A24, SLC25A43, SLC30A9, SLC38A2, SLC39A6, SLC7A2, SLF2,
SMARCC1, SMC6, SMG6, SMURF1, SMYD3, SNRPD2, SNX4, SPAG9, SPIDR, SPOPL, SPPL2A, SPTBN1, SPTSSB, SREBF2, SRFBP1, SRGAP1, SRPK2, SRSF4, STARD13, STAU1, STC2, STK4, STRBP, STRN3, STX8,
SUCO, SULF2, SYAP1, SYNE2, SYT10, TAF15, TAF3, TAOK1, TASOR2, TASP1, TBC1D5, TBL1XR1, TENM3, TET2, TET3, TEX10, TEX14, TFF1, THADA, THSD4, TIAM1, TJP1, TM2D1, TMCC1, TMED8,
TMEM120B, TMEM164, TMEM192, TMEM64, TMEM87A, TMPO, TMPRSS4, TNPO1, TOP2A, TOP6BL, TPD52L1, TPR, TPX2, TRIM33, TRIP4, TTC17, TTC19, TTLL10, TUBA1B, TUBB, TUBB4B, TUBD1, UBAP2, UBC, UBE2B,
UBE2R2, UBE4B, UBL4A, UQCR11, USP32, USP37, VAPB, VAV2, VMP1, VPS13A, WASF2, WDHD1, WDR59, XBP1, XPO1, XPR1, XRCC5, ZBTB1, ZFAND6, ZFR, ZMYND11, ZNF148, ZNRF1, ZRANB3, ZSWIM6
